Gene list: CPC014 A375 6H-BRD-U44618005-10.0
Species: Homo sapiens
Database: Enrichr library LINCS L1000 Chem Pert
Set type: genes differentially expressed after treatment with a drug or compound
Resource: https://clue.io/

Up-regulated or higher (72):
ADH5, ADGRE5, CDK10, SYNRG, CAPRIN1, NALF2, NOTCH1, STX1A, MBNL1, BMP10, PDGFA, APBA1, ASAP3, ARIH1, ABCC10, STK10, SBSPON, CENPM, FGA, FRMPD4, CREB1, CHKA, MYO10, ATP6V0E1, UTP25,
WASHC3, CBFA2T2, FBXL12, CLTB, CACYBP, FZD9, CDK13, ALDH3B1, ADAM10, HADHB, CNOT6, ANGPT2, HESX1, ATP6V0A2, GPR135, HNRNPH2, PMM2, ABHD5, DENR, ECEL1, GGCX, BHLHE40, ATP2A3, C2CD5, CD58,
APPBP2, GINS3, ALDOB, CYLD, DPYD, CYP2J2, BCKDHB, CASC3, EAF2, ANK2, CD40, CACTIN, GFAP, CD84, HBS1L, ZNF768, ITGB4, CEP85, KCND2, CRBN, GLI2, CEP57

Down-regulated or lower (98):
ADAMTS8, ADAP1, ADK, AK2, AKAP13, ALG8, ANXA11, AP1M2, APMAP, ATP6V0C, BAHCC1, BCLAF1, C11orf71, CALU, CAPN10, CCDC59, CCL5, CD24, CDC14B, CEP104, CFAP68, CHD7, CHD8, CHL1, CLEC7A,
COG7, CPNE6, CTBP2, CTTN, CUL3, CUL4B, CYP3A43, DDB1, DDX31, DNMT1, DNPH1, DOCK6, DTX2, DYNC1LI2, EDAR, EHMT1, EIF5A, ENPP1, GRAMD4, H2BC8, HDAC6, HLA-DMA, HLA-DRA, HMGCS1, IDUA,
ITGA2B, ITGB2, ITGB5, ITGB6, IVD, L1CAM, LAMB4, LINC01565, NDUFS3, NPRL3, NQO2, NR2E3, NRCAM, NRP2, PEBP1, PIP, PIP4K2A, PLSCR2, PLXNA1, POP4, POU4F2, PPP1R14B, PRCP, PRLH, PVR,
PWP1, RAB11FIP2, RAC2, RBKS, RECK, RFX1, RIMS2, RPL18, RUVBL1, SGCB, SH3BP5, SLC22A1, SLC29A1, SLC30A10, SMC4, ST8SIA3, WDR83OS, ZNF783, ZNF787, ZNF79, ZNHIT2, ZNHIT3, ZNHIT6
